Cyclophosphamide-1320 uM in DMSO-Rat-Primary rat hepatocytes-1d
Rattus norvegicus, Enrichr library DrugMatrix

Set type: genes differentially expressed in rat or human cells and tissues after a compound
Resource: https://ntp.niehs.nih.gov/drugmatrix/

Up-regulated or higher (255):
Pbld1, Creg1, Pacc1, HSD3B, Alcam, Churc1, Ddi2, Cops6, Cyp2c6, Vegfa, Ttc1, Hspa8, Lman1, Acads, Wbp2, Pmvk, Kdm5b, Rpl12, Pah, Cyp51, Sc5d, Cxxc5, Hp, Dnpep, Eif4a1,
Fam162a, Srxn1, Adprs, Phlda3, Fkbp11, Cnot8, Mpnd, Cd2ap, Tbca, Nop53, Gsta3, Gnai3, Hao2, Serpina3c, Srsf11, Pdk1, Atp5mc3, Adora1, Mrpl16, Mxd4, Rbm3, Rpp14, Selenof, Psma5, Mrpl45,
Ero1a, Znrf1, L3mbtl2, Apoa1, Ywhah, Rnh1, Eef1b2, Fth1, Hspb8, Srd5a1, Npm1, Lamp2, P4hb, Rsl1d1, Psme2, Usp5, Psma4, Plin3, Selenbp1, Gadd45a, Pigr, Ugdh, Slc40a1, Abcc1, Yme1l1,
Rarres2, Wsb2, Psmb10, Ube2e2, Ubxn6, Ddx6, Mterf4, Ccng1, Eif3a, Akr7a3, Brd2, Copb2, Trrap, Popdc2, Lurap1l, Hddc2, Smim14, Hspa5, Zwint, Comt, Ube2b, Pgrmc1, Rpl39, Psmd4, Ibsp,
C9, Cdv3l1, Ybx1, Clcc1, Creld2, Gstp1, Adora3, Dohh, Rbis, Lcn2, Resf1, Rpl23, Srrm2, Anp32a, Tmem176a, Txn1, Smad5, Serp1, Snw1, Hmox1, C13h1orf115, RGD1563521, Rhoa, Ddx1, Serpina3n,
Phb2, Plbd2, Dynll2, Ccnt2, Cipc, Klf6, Ugp2, Rps11, Gstt3, Hcfc1r1, Ldhal1, Abi1, Ubqln1, Cideb, Tmed9, Plg, Pgk1, Tubb4b, Sox4, Cpne3, Rps15, Rpl10a, Map3k12, Stap2, Sod2,
Cdkn1a, Selenop, Acy1, Cxcl9, Sert1, Slc16a3, Ldha, Rbm25l1, Wbp1l, Slc48a1, Fam111a, Lamp1, Mgst1, Grn, Adi1, Cox17, Trim27, Ddx24, Gdi2, C3, Mrpl43, Ccdc86, Apoc1, Pon1, Mtdh,
Tbce, Tfam, Akr1b15, Araf, Fads1, Asgr1, Tmem256, Ptgr1, Serpina3m, Eef2, Cxcl11, Atosb, Mif, Arl6ip5, Kdelr1, Sephs2, Trex1, Tcp1, Olig1, Tubb5, Prph, Vdac3, Slc22a1, Pcbp1, Bnip3l,
Psmb3, Glyatl2, Hnrnpk, Wfdc2, Tsku, Xpo1, Dnajc3, Insig2, Stk38, Ndufb10, Ppfibp1, Psmc2, Sorbs2, Rnf10, F5, Nt5e, Top1, Ube2g2, Plpp3, Csde1, Psmb7, Arap1, Hmga2, Psmd5, Prelid1,
Hrg, Mpp1, Apoa2, Srsf5, Afg3l2, Gpat4, Nf1, Vtn, Abcb11, Cp, Oxr1, Mrpl9, Gypc, Golga7, Rbm10, Hnrnpf, Il6st, Naxd, Ostf1, Havcr1, Gc, Esd, Cops4, Gclm, Gda,
Copz1, Slc4a4, Nsa2, Canx, Nfib

Down-regulated or lower (345):
Atp6ap2, Cryab, Tmod3, Gnb1, Tpm4, Tuba1b, Mrps33, Lgals3, P2rx7, Sdhd, Adm, Arl2bp, Cdc50a, Klc1, Atp5po, Alad, Glmp, Hbs1l, Ccl2, Bzw1, Tnip1, Rpl6, Atp5pb, Wdr1, Vps29,
Aopep, Jtb, Myh9, Plaat3, Alb, Gpx2, Atp5mc2, Gusb, Dot1l, Ndel1, Dync1i2, Nfe2l2, Sh3bgr, Tmed10, Ciao2b, Sec11a, Arhgef7, Anxa5, Rps3a, Dab2ip, Kat2b, Pecr, Ephx2, Slc31a2, Cdipt,
Kansl2, Tln1, Sod1, Nupr1, Ninj1, Rack1, Usp14, Cnn2, Btg3, Bri3, Jagn1, Fnbp4, Xylb, Nipsnap1, Laptm4b, Yipf5, Hspbp1, Pitpnb, Rps8, Slc3a2, Arhgap21, Esam, Ssr2, Ap2m1, Rheb,
Tspan12, Ilk, Emc10, Ifrd1, Tceal9, Poglut1, Polr2g, Mgat3, Ccn2, Itm2c, Lmbrd1, Pdlim5, Xpo7, Dpm2, Farsb, Psmg1, Rras2, Hadhb, Gtpbp2, Plpbp, Pts, Bax, Btf3, Coa5, Orm1,
Cpb2, Serpina10, Prdx1, Ppa1, Rpl29, Mfn1, Clns1a, Mdh2, Dpagt1, Pon2, Tmem9b, Npc2, Rrp7a, S100a16, Ndufb11, Uqcrh, Rnpep, Hspe1, Snrpel1, Cr1l, Sncg, Nedd8, Cuta, Epcam, Ckap5,
Decr1, Gpnmb, Gabarap, Myadm, Hsbp1, Urah, Tmbim6, Cd14, Rps20, Higd2a, Cox5a, Osbpl9, Armc10, Dpp4, Mbd3, Rbp1, C1qbp, Col4a5, Net1, Hif1a, Hexa, Pgap6, Aldh3a2, Rexo2, Tmem43,
Tagln, Maob, Tm4sf4, Nap1l4, Ppp3ca, S100b, Stk10, Dlat, Gask1b, Psmc5, Pfdn5, Acta1, Itih3, Pttg1ip, Lypla2, Dynll1, Slc38a4, Nek7, Cisd1, Il15, Pawr, Itpa, Cycs, Trak2, Gstm1,
Nme2, Acadm, Reep6, Mgmt, Rnf128, Ppp2cb, Rbpms2, Brox, Wdr36, C2, Adss2, Atp5f1c, Dstn, Polr1h, Clta, Pdlim1, Serpinb9, LOC685548, Tgm2, Rps10, Atp6v1f, Cstb, Carhsp1, Spns1, Sdhb,
Echdc2, Rbm8a, Dhrs1, Abhd17c, Slc39a4, Dusp2, Taldo1, Ttyh3, Tpt1, Upb1, Pgam1, Kdelr2, Gpm6a, Use1, Guk1, Akr1a1, Abhd2, Atp5f1a, Hprt1, Timcc, Pkp2, Cyp2c22, Eif4ebp1, Ndrg1, Hypk,
LOC120101643, Crb3, Mrpl52, Sft2d2, Sms, Cavin3, Psma6, Ndufb8, Rbpms, Anxa1, Azgp1, Srm, Col4a1, Clu, Rab11b, Akr1d1, Atp5f1d, Cav1, Gbe1, Nedd4, Gsta2, Agrn, Ndufaf8, Prdx2, Fermt2,
Ppp2r1b, Sptbn1, Rnase4, Bsg, Psmd2, Zfand6, Ankrd13c, RGD1561181, Psmb4, Nudt21, Nme3, Txndc12, Tprg1l, Mrpl28, Kcna2, Ca3, Sorbs1, UGT1A6, Snn, Fhl2, Mfge8, Dsp, Arih1, Galnt2, Mat2b,
Fam120a, Pigu, Apoe, Tes, Timm8a1, Psmb2, Degs1, Fam98a, Grhpr, Pls3, Mpc1, Bex3, Ddx39a, Mrpl17, Spp2, Ptpn11, Dis3l, Arfrp1, Tspan31, Ptpn21, Ddx42, Kank1, Fkbp1a, Slc25a3, Sub1,
Cnn1, Pnp, Raly, Tars1, Cdh17, Rps17, Acta2, Selenow, Calm2, Eif2s2, Rpl32, Rps5, Ywhag, Lmcd1, Cdc42, Acadl, Mrps30, Eif3g, Ndufa3, Rraga, Puf60, Ehd1, Sqor, Tmem50a, Cfl1,
Macroh2a1, Tagln2, Ube2r2, Rras, Papss2, Tmem128, Flna, Cnn3, Fbxl5, Erp29, Tns1, Mtarc2, Jun, Cd63, Memo1, Tsc22d1, Dus1l, Rpl10, Psmc1, Marcksl1
